Set: AF-83-BX08_1uM
Species: Homo sapiens
Database: Harmonizome dataset NIBR DRUG-seq U2OS MoA Box Gene Expression Profiles
Description: Dose=1uM (Novartis)
Set type: drug perturbation
Association: gene-drug perturbation associations by differential expression of gene following drug perturbation
Measurement: gene expression by RNA-seq

Increased expression (128):
- KRT17 (keratin 17)
- CST1 (cystatin SN)
- RGPD3 (RANBP2 like and GRIP domain containing 3)
- KRTAP2-3 (keratin associated protein 2-3)
- KRTAP19-5 (keratin associated protein 19-5)
- CCND2 (cyclin D2)
- RASGRP3 (RAS guanyl releasing protein 3)
- CST4 (cystatin S)
- KRT75 (keratin 75)
- CST2 (cystatin SA)
- IGFL2 (IGF like family member 2)
- BAAT (bile acid-CoA:amino acid N-acyltransferase)
- LAYN (layilin)
- PDLIM4 (PDZ and LIM domain 4)
- EEF1D (eukaryotic translation elongation factor 1 delta)
- DEUP1 (deuterosome assembly protein 1)
- SLC2A3 (solute carrier family 2 member 3)
- RPL13A (ribosomal protein L13a)
- RBP1 (retinol binding protein 1)
- NSMF (NMDA receptor synaptonuclear signaling and neuronal migration factor)
- RPSA (ribosomal protein SA)
- WNT6 (Wnt family member 6)
- ITM2C (integral membrane protein 2C)
- ZNF593 (zinc finger protein 593)
- TMEM147 (transmembrane protein 147)
- SMIM29 (small integral membrane protein 29)
- KRTAP3-1 (keratin associated protein 3-1)
- RPL11 (ribosomal protein L11)
- FSTL4 (follistatin like 4)
- CST5 (cystatin D)
- RPL19 (ribosomal protein L19)
- SPCS1 (signal peptidase complex subunit 1)
- ITPKA (inositol-trisphosphate 3-kinase A)
- NOP56 (NOP56 ribonucleoprotein)
- NRG1 (neuregulin 1)
- COTL1 (coactosin like F-actin binding protein 1)
- FRMD6 (FERM domain containing 6)
- TESC (tescalcin)
- RPL5 (ribosomal protein L5)
- RPS3A (ribosomal protein S3A)
- MSX1 (msh homeobox 1)
- RPL12 (ribosomal protein L12)
- DPYSL3 (dihydropyrimidinase like 3)
- CRYBB1 (crystallin beta B1)
- TUBB2B (tubulin beta 2B class IIb)
- MGAT5 (alpha-1,6-mannosylglycoprotein 6-beta-N-acetylglucosaminyltransferase)
- UQCRH (ubiquinol-cytochrome c reductase hinge protein)
- WDR1 (WD repeat domain 1)
- SSR3 (signal sequence receptor subunit 3)
- KRT81 (keratin 81)
- PDLIM1 (PDZ and LIM domain 1)
- CPLX2 (complexin 2)
- RNF43 (ring finger protein 43)
- GRHPR (glyoxylate and hydroxypyruvate reductase)
- RPLP2 (ribosomal protein lateral stalk subunit P2)
- RACK1 (receptor for activated C kinase 1)
- CHODL (chondrolectin)
- FAHD2A (fumarylacetoacetate hydrolase domain containing 2A)
- DCLK1 (doublecortin like kinase 1)
- NME1 (NME/NM23 nucleoside diphosphate kinase 1)
- RPL31 (ribosomal protein L31)
- DCBLD2 (discoidin, CUB and LCCL domain containing 2)
- CTHRC1 (collagen triple helix repeat containing 1)
- ATOX1 (antioxidant 1 copper chaperone)
- NKD1 (NKD inhibitor of Wnt signaling pathway 1)
- SUGCT (succinyl-CoA:glutarate-CoA transferase)
- PLEKHJ1 (pleckstrin homology domain containing J1)
- RHOB (ras homolog family member B)
- SOX4 (SRY-box transcription factor 4)
- DNAH10 (dynein axonemal heavy chain 10)
- ATP6V0B (ATPase H+ transporting V0 subunit b)
- MARCKSL1 (MARCKS like 1)
- SHMT2 (serine hydroxymethyltransferase 2)
- BMP2 (bone morphogenetic protein 2)
- GSTM4 (glutathione S-transferase mu 4)
- RPL3 (ribosomal protein L3)
- TAGLN (transgelin)
- AXIN2 (axin 2)
- CENPX (centromere protein X)
- EBNA1BP2 (EBNA1 binding protein 2)
- PPY (pancreatic polypeptide)
- BLVRB (biliverdin reductase B)
- EIF3I (eukaryotic translation initiation factor 3 subunit I)
- RPS15A (ribosomal protein S15a)
- NBEAL1 (neurobeachin like 1)
- RPL38 (ribosomal protein L38)
- ATP5F1E (ATP synthase F1 subunit epsilon)
- CUEDC1 (CUE domain containing 1)
- ENTPD8 (ectonucleoside triphosphate diphosphohydrolase 8)
- GPATCH4 (G-patch domain containing 4 (gene/pseudogene))
- RPL37 (ribosomal protein L37)
- MKNK2 (MAPK interacting serine/threonine kinase 2)
- TPI1 (triosephosphate isomerase 1)
- RBM38 (RNA binding motif protein 38)
- EEF1B2 (eukaryotic translation elongation factor 1 beta 2)
- MICA (MHC class I polypeptide-related sequence A)
- SLC25A39 (solute carrier family 25 member 39)
- COX6A1 (cytochrome c oxidase subunit 6A1)
- LEF1 (lymphoid enhancer binding factor 1)
- ATP5MC3 (ATP synthase membrane subunit c locus 3)
- FOXD1 (forkhead box D1)
- UAP1L1 (UDP-N-acetylglucosamine pyrophosphorylase 1 like 1)
- TMC8 (transmembrane channel like 8)
- RPS24 (ribosomal protein S24)
- NETO1 (neuropilin and tolloid like 1)
- BMP4 (bone morphogenetic protein 4)
- RPS8 (ribosomal protein S8)
- MYH15 (myosin heavy chain 15)
- S100A10 (S100 calcium binding protein A10)
- ZNF581 (zinc finger protein 581)
- FBXO22 (F-box protein 22)
- TXNL4A (thioredoxin like 4A)
- SLC25A3 (solute carrier family 25 member 3)
- EXOSC4 (exosome component 4)
- PSMG4 (proteasome assembly chaperone 4)
- PGAM4 (phosphoglycerate mutase family member 4)
- SLC35F6 (solute carrier family 35 member F6)
- ATP6V0D1 (ATPase H+ transporting V0 subunit d1)
- HSPE1 (heat shock protein family E (Hsp10) member 1)
- RPS19BP1 (ribosomal protein S19 binding protein 1)
- ATP5MG (ATP synthase membrane subunit g)
- BABAM2 (BRISC and BRCA1 A complex member 2)
- RPS7 (ribosomal protein S7)
- DHX37 (DEAH-box helicase 37)
- PGK1 (phosphoglycerate kinase 1)
- KRT33B (keratin 33B)
- EIF3L (eukaryotic translation initiation factor 3 subunit L)
- CNPY2 (canopy FGF signaling regulator 2)

Decreased expression (275):
SERPINE1, DHRS2, MT2A, CLPTM1L, CRYAB, MXD3, FOXS1, SUN2, HSPA1A, UBALD2, TNNT2, NNMT, LOXL1, MAF1, RXRB, GPRC5A, CPA4, CENPM, ID1, UBE2C, CCDC167, LONP1, TPM1, ANXA8L1, HAPLN1,
PINK1, CD70, GADD45B, EDN2, FZD2, ID3, ABTB1, F2R, CLDN4, IGFBP5, SCX, SLC7A5, SYNPO, MFAP2, ABHD4, UCP2, ERI3, NR1D1, HSD17B4, PCOLCE, SPSB3, CALR, HDAC5, COL1A1, CSDC2,
KRT18, TNFSF9, FDFT1, SERPINH1, RANGAP1, TIMP3, COX5B, CDCA3, RNF5, CCDC24, AXL, ABHD14A-ACY1, RRM2, MCM7, BOK, ITGA3, FSTL3, MCM6, TMEM256, EFNA1, GLS2, NPLOC4, UBXN1, TNNT1, ROGDI,
C11orf68, THOC6, WBP1, ARHGEF40, STMN1, DYSF, LOXL4, SDC4, ARL2, CARHSP1, CTSD, METRNL, SAMD11, PLK1, SMAD3, SREBF1, LRRC20, NME3, HAGH, ANXA2, PNPLA2, HDGFL2, TNFRSF1A, CTSL, FUS,
TPX2, STEAP3, C19orf33, UBB, ALPP, DCBLD1, HBP1, FOLR2, S100A2, CAVIN1, COX8A, DTYMK, ATG13, C1QTNF12, PODNL1, SEMA7A, TROAP, TXNRD2, ZNHIT1, LMCD1, BCAR1, CADM3, NAA38, PHPT1, ZNF467,
AMIGO2, UBXN6, RABAC1, KIF22, MT1E, PDK2, CTDSP1, CDC20, C19orf81, GRN, CCN2, C8orf82, ARF5, CDCA4, POLA2, PPIE, CAV1, NCAPD2, PLCD1, SNX17, PLAC8, CDKN2C, DDIT4, TGM2, ACKR3,
TP53, GSN, RARRES2, MAP3K20, COL4A2, USP25, FAAP100, BRD2, LAMA5, ANKZF1, OS9, RIPOR2, SFTPA2, MCM5, HIRIP3, SSC4D, ABLIM1, TK1, GALE, UBL4A, CDKN1C, PSRC1, ING4, NDUFAF3, CALM3,
PHF19, SMARCB1, CHD4, ANAPC11, PYCR3, CCDC80, WDR45, COQ8A, ARFGAP2, FIS1, HDGF, SLC3A2, DNAJB2, APOBEC3B, PEF1, VASN, C1orf198, LACTB, HEXIM1, VPS28, AHNAK, IFITM3, CXXC5, KLHDC2, PIK3IP1,
MOB2, TMSB4X, PMF1-BGLAP, POLD4, DDAH2, TGM1, FOXO6, MAGED1, BLM, CYTH2, DEPP1, C12orf57, PDLIM2, JADE1, ZNRD2, TNNI3, FADS2, SSNA1, MIEF2, CNPY3, SLC38A2, TTYH1, PDZD2, MINDY4, KLC4,
SLC27A1, SPSB2, NIPSNAP1, TSPAN10, SNRPA, GAS6, CSTB, UBALD1, PIDD1, MYEOV, TNS3, NUCB1, CXCL14, CCM2, MTHFR, RAB7B, WIPI2, CLEC11A, ZNF395, NAB2, PLIN3, GSDMD, LGALS1, TMEM160, RNASEH2A,
PLAUR, CX3CL1, POLDIP3, CDC42EP4, TRIM28, MVD, HNRNPD, PPP3CA, ZNF281, CDK2AP2, MRPL30, LY6E, STARD8, PIGT, PXMP4, TNFRSF12A, U2AF2, PRR11, GABARAPL1, BCL7C, LDB2, RBMS1, NBR1, GSG1, SYT12
